GSE120216_3_v_0_cbfb_human
Homo sapiens, Harmonizome dataset RummaGEO Gene Perturbation Signatures

wt cell line mcf10a cells (atcc crl 10317) /variation passages less 30 vs cbfb ko cell line mcf10a cells (atcc crl 10317) /variation passages less 30 (RummaGEO, )

Study: GSE120216
Link: https://rummageo.com/term-search?q=GSE120216
Set type: gene perturbation
Association: gene-gene perturbation associations by differential expression of genes across RNA-seq samples from NCBI GEO
Measurement: gene expression by RNA-seq

Increased expression (1287):
CD3D GCNT2 P2RX4 WDR91 TIMP2 COLGALT1 MIB2 ADGRG1 RAB31 MTMR12 INPPL1 MED8 ORAI1 TRPC1 ZDHHC11B DCTN2 ELAVL2 COL22A1 TLE5 B3GNT8 SLC35G2 ZBTB7A MYO6 OR5K2 CYP27B1
PTK7 ZBTB4 TBC1D2B RNF44 NTF4 CCL28 RNF207 TP63 PLOD1 BSG GRB10 HSD3B7 MAN2B2 NDST1 PRSS3 IGF2BP2 ZSWIM4 LAD1 CLMB MAD2L2 SEMA4B SLC38A4 PSMB9 NRCAM TTC7B
KIAA0040 NDUFS6 PLEKHG4B ALPK2 LMO2 COL1A1 GNAO1 NBPF15 PPP1R21 SCD5 SCAMP2 PLD3 CHMP5 EHBP1L1 IRF5 RAPGEF3 MARCHF6 HPCAL4 AP3B2 SEMA4A ARG2 TMEM54 TWF2 MOB3A NIPBL
RTL5 NIPAL4 ZFP64 BAK1 SZRD1 EGFL7 SPATA2L NUDT14 MAGED1 CERCAM ARPC1B ANXA11 CLTB KDM5B RAB7A SRPX NENF STIMATE PRKD2 ACTR1A YIPF3 REPS1 YWHAB HAPLN3 CALHM2
GGH EFL1 P4HA3 CCT5 CARD6 ANKEF1 CDC42EP1 ABTB1 BTBD10 MYH15 STXBP2 SH3BGRL CAPN2 MCTP1 SOX6 PKIB ARHGAP25 PI15 LAMP3 S100A11 TUSC3 DPP3 S1PR5 IRX4 CHMP1A
CNTNAP1 MYO1D FLYWCH1 TNFRSF1A PYGL PIP5K1C WDR54 SLC61A1 CYP27C1 CNDP2 TAOK3 CAPN1 UBALD2 LRG1 CCDC69 ATP8A1 BSPRY AP1G2 GRB7 NIBAN1 SNF8 TNFSF15 DTX3L BARX2 NUCB1
N4BP3 BCKDK ANO9 PLD2 KRTAP2-3 KIAA1549L STON2 DENND6B CFAP58 RMND5B CDC37 MARVELD1 BRMS1L DUSP5 BRK1 GSDMC CLIC1 ERC2 ZDHHC12 MMP12 HAS3 GSDME FN1 SLC44A3 KRT18
TMEM256 DHRS7 CNTNAP2 DDA1 MRPL36 DUSP7 PRELID1 ITPA FBXO2 LGMN PPIC KRT7 CPTP OTUB1 SLC38A1 DLG1 KIFBP CYP2J2 PRKAA1 S100A9 MOGS SCN3B CGN EPPK1 FCRLA
P2RY2 CCT7 ITGB6 IFI35 SNX10 PAIP1 CHMP4C OR4E1 VAT1 PRKCSH TMEM44 MTURN REP15 ARTN C5orf22 PELO GRN MAP3K10 LY75-CD302 SH3PXD2B SLC45A4 SHROOM2 MSRA LAMA2 ATP6AP2
SLC71A2 PEAR1 VPS53 COL4A6 RUNX2 CPNE2 MAGEB2 TTYH3 ATP6V0B XYLT2 RFXANK C1QTNF6 OTULINL HOXA3 H1-0 DHRS1 PLEKHG3 ACAA1 SEMA3F ARHGAP1 BECN1 GJB3 ATG4D IFNGR2 NECTIN2
DROSHA GPR55 ARID3B LHX1 LPAR3 CASP9 TUBA1A SUB1 EPHA1 PDZK1IP1 SLC38A10 TCEAL6 PLCH2 MMP9 SOX4 TBC1D10A SNAPIN REEP5 COL5A3 ZFYVE21 BICD2 SHFL ZNF358 COPE CLDN7
PHLDA1 NMI ERBB2 TRIML2 COPZ1 GPR137B GIPC1 BTC LITAF RALY MMP28 APOE IMPDH1 DBNDD2 GUK1 DHRS2 KCP TACSTD2 HLA-E SLC36A1 SLC44A2 RGS10 RAB3IP CHPF SNX33
CASTOR2 MYL12A RAB43 SCARA3 ITGA1 PSME1 TANGO2 MAD2L1BP GJB2 RAB5C FAM124A IFNLR1 PARP9 AMACR BMP1 COL11A1 ARHGDIA TTYH1 TMSB10 LGALS1 CKAP4 CCDC22 ARHGEF3 RNPEPL1 MYL12B
SMYD5 CHMP1B ADIPOR1 ZDHHC11 CD63 BUB1B-PAK6 EBI3 SH3BGRL2 TMEM79 ADGRF4 AP1M1 P3H4 SIRT2 RHOA ZHX2 DSE MYBPHL GBP2 GPX1 DCTN1 TMUB1 OVCA2 TLN2 NHSL2 UGCG
TMEM63B GPAT2 MAPK13 FUCA1 IDS LONP1 CNN3 TMCC3 AP4M1 ZNF641 SCO2 PHLDA3 MN1 TMBIM4 EVPL GRK5 CGAS PLK2 NECTIN4 TBCB MTSS1 MARCHF2 APH1A CCNJL PEX16
TENT4A DDHD2 RIN1 PGF TMBIM6 PDE4B L1CAM VGLL1 MEMO1 APLP1 LMBRD2 KRT6B CTNND1 GLMN FGF12 EIPR1 YKT6 CLPTM1L STK32A CORO2B RICTOR UBC PRNP MFSD6 CXCL1
SHKBP1 SRP14 ACD TRADD HOMER3 TUBAL3 GNG11 QPCT HRNR BRD9 PITX2 TMED3 FGFR3 TSPAN1 TRIM38 RTKN TAGLN2 AGPAT1 SLC12A6 CC2D1A PACS1 GNA15 BRIX1 TRIM21 EPHB4
MACROH2A1 TMEM125 ADD1 ARPC4-TTLL3 TMEM229B FLG CLIC3 TAGLN NRG1 MATN2 LLGL2 SYT1 SLC66A3 CEACAM19 CRIP2 PCDHGA11 LZTS3 ITM2C OSMR SLC2A9 MRAS ETHE1 TMTC2 NT5DC2 GLIS2
ESRP1 GPR161 LOC112694756 TNNC1 KIF26B ARHGAP40 IRF7 ABHD8 F11R RTN2 COXFA4L3 ARF3 CYSTM1 DDRGK1 MBOAT2 PSMD3 BOK PDLIM1 EDF1 IL32 HMOX2 ORMDL2 MPZL2 TNFSF10 TMEM127
NFE2L1 LDOC1 RAB4B MAP3K4-AS1 PPFIBP1 BASP1 MYL6 MYO1E DOCK4 CAPN8 POLR2L MCC LENG1 SOWAHB FST RABAC1 NCSTN SLC35F6 FOLR3 KRT75 GHR SMAP1 FANCF BCAP31 ZNF385A
TMEM267 ASB12 LEMD2 PLK3 PCDHB12 RAB25 PCDHB2 SUN2 RPE65 PAG1 ACOT7 PHF24 PXDN MCUB SNX29 PCDHB14 TRIOBP UBTD1 GSDMA SLC2A6 ARL4C CLIC4 RAB22A TLR3 RAB6A
SCGB1D1 RPL37 WASHC2A IRF2 JUP LCE1C FAM43A MVP GPC4 SLIT2 KLC3 CD99 PPY GJB5 SFTPA2 UBE2F PPP2R2B LAMTOR1 IL10RB CTTN NICOL1 ATP8A2 VAMP8 TM9SF2 HCAR2
APH1B DNAJC5 ROMO1 PLEKHB1 NSUN5 TMEM102 RGS19 OGFRL1 KLHL5 CD59 ERP44 APOL1 NTAN1 ZBTB35 OSTF1 GNAI2 CHST10 EDAR MAPK11 PGGHG SQOR CAPZB NFASC SNRK TMEM150A
HLA-C CYP24A1 LYPLA2 VPS72 PODXL HRAS UXT CCDC92 ZER1 TXNDC17 SLC25A46 GPR68 TNFAIP2 CDIPT SVIP HMGCS1 TRIM47 VAMP3 TMEM62 ITGA3 MISP SDC1 ETF1 PRR13 MARCKS
B3GLCT INO80C B3GNT3 FAM110A TPM1 FAHD2B NFKBIZ PGAP6 LTB ERCC3 ARPC2 SNCAIP COL8A1 ARMH4 SDR16C5 ZFYVE28 GPR157 ANKRD33B COTL1 DYSF ARHGDIB ARPC3 BNC2 IFI6 CEP72
EVPLL RETREG1 STAP2 YPEL3 PELI1 PTPRA F2RL1 NDUFAF3 CYB5R3 CD151 ELL3 ST14 WNT3 SPRR2D ZDHHC13 CLSTN1 TRIM11 LHFPL6 MGST3 TNIP2 EREG IFIH1 SRI CD24 TRIP13
BDKRB2 RNASE1 PTPRF DBN1 TMEM120A CBR3 HECW1 TMEM171 REXO2 MAGED2 STARD3 CNPPD1 CASP8 INAVA TMEM9B SUSD6 TMOD2 WNT7A MTCL1 LGALS3BP SHARPIN ZNF883 S100A3 TPPP RHOC
TMEM98 LMBR1L PRKAR1B ICA1 NME4 TP53I11 ABTB3 MRC2 PPP1R18 MED10 MRPL41 BLCAP GLMP IER5 SYNJ2 ISG15 TSC22D4 DBNL GALNT18 SERINC3 SPNS1 SLC46A1 RAP2B IL1A RRAD
TM2D1 TMEM40 TRABD2A CENPB RASA3 STK26 SEPTIN8 AGPAT3 RTL8C SPINT1 SH3PXD2A MRGPRX3 POLM PROSER2 EXTL3 CMTM6 CTSA INKA1 AFAP1L1 FZD5 ICAM1 ZNF630 CHMP2A ERAP2 ATPSCKMT
SH3BGRL3 MSRB3 ZDHHC21 IFNE CRB3 FAM89B CXCL8 CALM1 CDH15 GOLGA7B ABTB2 STAT6 PHLDA2 ADAMTS15 AATF SERF2 C6orf58 PROS1 SLC27A6 SH3BP1 ITM2B GALNT2 IL13RA1 GNB1 PKIG
ST6GALNAC2 HERC6 RNF152 TM4SF19 MROH6 ZNF622 ARL14EPL ORMDL3 GOLGA8H GPR143 TPRG1 PLP2 ZNF790 CD276 MTRR AP1M2 SELENOW GALNT15 CHRDL1 LMAN2 PARP14 TSPAN15 ZMIZ2 C6orf132 PKN1
DNASE1L1 KIF12 PALLD PGLS TSPAN31 UBE2Q2 TTF2 CHTF8 PMM1 PITPNM1 ANXA4 STXBP1 IRF1 C19orf33 EFNB1 PRRT4 HCLS1 PRSS12 RNF144B SH2D5 MICALL1 CYFIP1 BAG3 SLC35A2 MAP1LC3B
SRPX2 CYBC1 PSME2 NSG1 FAM241B RBPMS NUP155 PDCD6 SERPINH1 OS9 PTK6 MAGI1 SLC30A4 TARS1 BID TMEM255B NECTIN1 RETREG2 TCHH TAPBPL RAET1E BTN3A1 ADCK2 IGFBP7 ARHGEF10L
ADAM8 ITPKC ZNF329 KRT14 JPT1 RIGI EFNA1 SPPL3 PYCARD MCRIP1 PCDHB10 F2R PEDS1 DSPP CYBA TMBIM1 PARM1 HDAC1 GBA1 YIPF1 GGT6 MIMS2 GOLPH3 MAMDC2 SLC6A11
WDR70 LRPAP1 SH3GLB2 EXOC1 MRPS30 FOXI3 PPDPF MARK4 VPS33B ECM1 PBXIP1 AFAP1L2 CCNDBP1 LYLDT1 BLOC1S2 GPR87 PDE3B ETV7 GNAS PCBP4 RNF122 STARD10 NIT1 DENND10 MYO15A
SUMF1 NR2F6 RAB19 LTBR SIRT6 FSCN1 ICE1 MPZL1 TNS1 MRPL43 PSMD2 CRACR2B RIMS3 GALNT14 ARAP1 PPP1CA RIPK4 ARMH1 TEX2 PTGFRN DAAM1 CPPED1 CSNK1A1 FBLIM1 APLP2
GJB6 SRD5A1 PHACTR1 BTNL8 STAC SSH3 EPN1 SRC MMP14 TPGS2 PCDHB13 CTNNBIP1 MYO10 XPNPEP1 PNMA8A PLCB3 DSCAM DALRD3 SYNE2 PHLDB3 LAMP2 COPS6 SLC12A7 PPP4C RNASEK
LRP10 PINLYP DNAJC21 DMTN MOB3B FOXA2 MATN3 PRPSAP1 BCL10 FUT3 WDR45 TRAPPC1 TMC4 MYL7 VOPP1 PCLO SPINT2 RCN1 NUAK2 S1PR2 DMRTA1 HEBP2 PIGU SEMA4C ANXA2
ACP5 NNT CCDC127 TNFSF12 FKBP8 ASPSCR1 DDB1 CHRNB1 SYNGR2 CTNNB1 ACTA2 FASTKD3 CORO1B CCM2 TMEM132A APMAP NOSIP TICAM1 DOK7 SLC39A7 MAN1B1 RTN4R SHISA2 LPCAT1 RAB6B
EGLN3 SLC35B2 PTK2 GARRE1 IL17RE CRYAB SLC75A1 KREMEN1 CDS2 SELL STX7 MARK1 RNF7 S100A4 KIF3C GET4 CDC34 MAP1S FBN2 CDK9 SCG2 CXCL16 SOX15 UBE2H AGAP2
TMED9 CAMSAP3 CTSZ TNFRSF25 CSTB PTN CAPNS1 ARF5 DISP2 CORO2A TRAPPC14 WNT7B ALDH1A2 CTC1 C1orf115 R3HDM4 ERCC1 AGTPBP1 NRROS MYD88 MBTPS1 C2CD2 SNX12 GRINA EFCAB14
TAX1BP3 MINDY1 SLC7A8 ABHD15 LPAR2 CLTA OPTN FAR2 BCL7A HEY2 SMAD3 PCDHGA2 MFNG HS3ST1 TRIM6-TRIM34 BHLHE40 HPS6 TMEM156 YIPF2 MAP2K3 PICK1 MGAT4B PRSS8 CACNB3 EDN1
EGFLAM PLEKHM2 COL4A4 GSDMD PDZD11 OCIAD2 APOL3 ZNF219 TCF7L1 CXADR STS TMEM50A IRF6 CTTNBP2NL LIMS2 LINC02762 DRAM1 B2M LZTS1 IL4R RIMOC1 PFN1 HSD17B3 SLC27A4 GSTP1
SCEL THNSL2 HSPB9 GRAP KIAA0930 NXN LAMP1 KLHL38 SLAIN1 NR1H2 NPR1 ATXN7L3 ARL8A ELMOD1 TMEM184B AGAP3 ADAM10 HCAR3 GCA SIRT7 RGS12 GALNT10 SYNPO TPST2 MANSC1
CNTN1 SERPINB1 MINK1 DAZAP2 NSUN2 SAMD9 TMEM176B EXOC3 IL7 ANKH DENND2D KCNC4 AP2S1 PNPLA6 PARP10 SH2B3 UBE2G1 SYK TMEM51 CD9 KRT8 SIGIRR CD163L1 FLT3LG ILRUN
SNX25 FKBP1A IL15RA SLC48A1 ATP6V0E1 EPHB2 UNC45A RNF181 IGSF3 KCNK6 AP3B1 ADAM15 GOLT1A ZG16B PRPF38B TCF7 TMEM92 ADCY7 HLA-A PTPN7 RAB11FIP5 ATP13A2 FURIN GFUS OST4
CNOT12 S100A10 TMC6 ATP6V0C FKBP9 RHOF HLA-B RAB4A SIRPA CORO6 TMEM219 SLC29A1 KSR1 NOP10 CALML5 ITPKB SDCCAG8 HSD17B12 DNPEP IL1B CTSB ACSM4 HHAT PRADC1 RRAS
SEPTIN6 BNC1 ARHGAP23 CDK2AP1 LIFR RAC2 TAPBP CFLAR DGKA PLS3 GNPTAB OSBPL2 IFNAR2 DNAJC30 RPS3A SHISA5 CIB1 TUBB6 ANXA1 ARFGEF3 MTCH1 CPLANE1 TMEM185B MTMR14 LLGL1
SDHA DDR1 CORO1A TFIP11 STING1 SERPINI1 IL17C TSPO OXCT1 TGFBR3L EXOC3L2 DIPK2A WBP1L MLLT11 RAB1B IER2 IFIT3 MIER2 CAMK1D IL22RA1 SDF4 DOP1B SFXN5 NSMF SIPA1
EDARADD PTAFR PI4K2A LSR IVL EHD2 C6orf89 MIEN1 S100A2 FAM174A TUBB3 BCAS4 YIF1A GNB2 PERP LIMA1 HOMER2 SORT1 CTDSP2 PSMB8 TRIM26 NECAP2 TRIML1 TBL1X HPS1
AFAP1 NEDD8 TSPAN17 CAPNS2 AMPD3 PDCD1 OTULIN TSPAN14 PLAT CCND2 SDK2 RHBDF2 COL9A2 SLC35D2 SPATS2 RETREG3 TRPT1 LGALS12 PRR5L NELL2 ATP6V0D1 CITED4 CARD10 RASGRP3 HABP4
CXCL2 APP KIF1C GM2A RAI14 ARHGEF18 LPAR1 P2RX6 NFKBIE VPS37B SPTLC1 RGMB

Decreased expression (848):
GRB14, DNER, AVPI1, ITGB2, ANKRD28, IFT122, GRAMD1B, OGT, LY6K, UTP20, SLC16A14, NAA25, ANGEL2, ZNF93, DLX3, ALDH5A1, ZNF582, DUSP9, TIAM1, KIF20A, KRT81, EMP3, AHCTF1, CCP110, ZNF285,
ZNF91, CDC25C, HRH4, ZNF318, NUCKS1, COX11, RPS6KA3, ETS2, SUZ12, CCDC3, TRAF5, LDLRAD3, WDR6, SLC20A1, ACACB, FZD7, TMTC1, PROX2, ZNF493, CHD9, SVEP1, CFAP36, TARBP1, PIK3C2G, FBXO6,
RAPGEF5, CBX2, BRCA1, KIF23, RBBP6, PRKAG2, CLPB, PUS7L, CD40, MACROH2A2, BEX3, JADE1, KAT7, AKR1B15, TOP1, CABLES1, SLC39A8, TACC1, ECHDC3, LTBP3, CLCN4, CDC45, CEP192, PRKCA, NRDE2,
CATSPERZ, TGFB2, SIX2, SFPQ, RAD50, STARD8, BDH1, SOCS6, DDX11, ARRDC4, CPVL, VSTM2L, NRSN2, SERPINA1, RANBP2, AKR1E2, EXPH5, GNB3, ZNF302, ACSS3, RAB36, SYNM, CENPF, MOK, DTX3,
CDKL1, NRG4, LIN9, SCML2, NPM2, KLF5, NSUN7, ST3GAL4, DNMT3B, NRP1, CEP85L, ARHGEF19, KIF20B, ZNF22, THUMPD1, DHX9, DDI2, GOLGA8A, PER2, ZNF594, CDC42BPG, TGM5, MCM6, ZSCAN12, TGFBR2,
DARS2, SNTB1, ADAM21, PER3, RPGRIP1L, PFKFB2, FBF1, RAB3IL1, GSTA4, SPATA17, RBM8A, ZNF30, ABLIM3, ZNF251, TBL1XR1, WDR43, MYBL1, PWWP2A, UNC119B, AIF1L, SCNN1B, GK, PLXND1, CYP4X1, SULT1B1,
NPB, DNA2, NOP56, KLHL23, CEP20, ALPP, CDCA8, PPWD1, PITPNM3, MPG, ABCC2, MBNL3, CTRL, TNS3, MAT2A, PLCG2, FBN1, JCAD, C5, SMC5, EPHX2, ZZZ3, PLEKHA2, LBR, HNRNPK,
TMPO, ATP1A4, GXYLT2, DDX17, ALDH1L2, PNLIPRP3, PAQR5, PRSS53, PDXP, WEE1, CDIP1, SMCHD1, LOX, PNPT1, MITF, TSPAN18, RACGAP1, AURKA, ERICH5, TNPO1, IVD, QNG1, DIRAS1, CDC40, RAB27B,
EPS8, FLVCR1, NPIPB5, ZNF280C, UGT8, USP40, YOD1, WDR90, LIN52, ZNF880, FKBP5, C8orf33, ALDH3A1, FBXW9, BHLHE41, MUSK, ZNF181, TLE3, NUDT12, GPRIN1, SCNN1G, PRSS23, PRMT3, B9D1, HPDL,
SSTR1, ZNF300, ARHGEF17, FNBP4, DZIP1L, AMIGO1, ANKRD17, RTEL1, HACD2, WDR27, TENT5B, GARIN5A, CFAP276, NEK2, CHN1, BUB1, SLITRK6, RYR1, CHD1, PHF20, CYP1B1, ELOVL5, EVI2A, DOC2A, RPS6KA1,
FAM131C, PHC2, PBK, GSTO2, POGLUT3, MCAM, FOXC2, NCAPD3, CHKA, ARHGAP19, DOCK10, P3H2, TRHDE, MXD3, UNC93B1, RAD51AP1, TPX2, OSBP2, IPMK, ESCO2, GCLC, GLI3, ALCAM, ARHGEF39, ZBTB37,
PRR22, VASH2, LPL, NGEF, MBNL2, SMIM31, MCM4, ROBO1, HOGA1, NMT2, TNK2, FARSB, SULT1A1, MYSM1, GOLGA8B, FMC1-LUC7L2, CD109, APOO, FZD9, SYCP2, G2E3, PHKA2, EP300, MAMLD1, CEP295,
CD99L2, TRPM2, HEATR1, CREG2, RTN4RL1, COL18A1, SELENOI, PKDCC, ANGPT1, PLK4, BCLAF1, GPHN, CEP85, EFEMP1, DHTKD1, IRS2, GALK1, FLNC, CKAP5, FABP5, EPHA5, CDK14, ACOD1, KCTD4, LRIF1,
PER1, HSPA2, GPAM, NLGN1, OSR1, MTHFD2, MTARC2, TNFRSF6B, POTEI, CDKN2C, SLITRK5, GTF2IRD1, CCDC34, EMD, PIR, KIF21B, ARHGAP18, SH3RF3, INCENP, NNMT, ERVMER34-1, XPOT, VARS2, ZNF71, KRT86,
LAMC3, CPA4, HDAC4, ATIC, SRRM2, SMC4, PTGER4, GPC6, CIRBP, CEP126, RBP7, KIF27, EIF4A2, TMEM144, CDCA2, DNAJB12, PLEKHH2, ANP32E, EMC10, DEPDC7, DEPDC1, C8orf88, EVI2B, KIF18A, SPAG5,
TM4SF1, TPR, BIN1, THNSL1, SNX5, UBXN11, SPTLC3, TNIK, CMPK2, PPARGC1B, CCNH, NUP210, NFATC3, TRMT13, ASPM, TCTN1, HTRA2, ALDH3B1, MT1X, ZNF365, ANLN, PSCA, TONSL, CLXN, TXNDC16,
DDX19B, TSHZ1, NOX5, PXYLP1, STC2, SLC19A2, NEIL2, JRK, STXBP4, HMGB3, ZNF175, CSGALNACT1, ASAH2B, SLC1A1, ZNF558, PTGES, NRP2, PORCN, RHBDL3, USP46, NALCN, CFAP43, EEF2K, SLC16A7, ZNF721,
MAP3K20, KLRD1, PRR5-ARHGAP8, ZRANB2, SLC25A15, GAS2L3, DSC3, PEG10, QSER1, ETNK2, CAV1, ADPRH, PHIP, CEBPB, PLA2G4A, UCHL1, LYSMD1, SAA2, C11orf42, RASL11B, PKN3, RASAL2, ADGRL2, ARC, ITGB8,
DTWD1, LRIG3, CASK, ANKRD31, TOP2A, ATF4, KLHL15, DPH1, MAP3K4, GTSE1, ANXA6, CDK5RAP3, YLPM1, POLA1, KIF11, SLC2A11, HSPA12A, FNDC10, PPTC7, NFX1, PTPN22, CEMP1, FOXL1, ASAP3, PPARG,
CEP97, GZF1, KIAA0586, HMMR, HACD3, OR10A6, DAAM2, FOXRED2, BTAF1, IQCK, SIPA1L2, FAM20C, SECTM1, RPAP2, FAT4, SMIM10, ARL5A, CMKLR2, INTU, EHD3, ARHGAP45, DESI2, DPYSL3, PPIP5K2, METTL4,
CDH4, LCORL, ASMTL, POTEF, IFT88, AUTS2, SYT15, PRKDC, SFRP1, IL17RB, CCNA1, PTGR3, GDA, ZBTB38, TRMT10B, KYNU, TAF4B, TNFRSF10D, VSIG10, DCP1A, MPRIP, TMEM38B, IPO5, TRIM66, FIGN,
RPL26L1, CCN3, BBS1, ZNF32, MAMDC4, LINGO1, HP1BP3, PDGFD, SPPL2B, ZNF599, NR3C1, ARK2C, ACADSB, SUSD5, POLR3B, ZNF287, LARS2, FLRT3, SERPINA2, NCOA3, KCNK2, TSPAN7, MICB, MBNL1, CYB5D1,
PLEKHO1, MAP9, ZNF266, LHX4, RDX, PAICS, ZNF37A, CA8, SMOX, ARL4A, TNRC6A, ENAH, FGFR4, DOT1L, RAB33B, GABRE, LMLN, ELFN2, ATPAF1, PTPRM, FAM167A, WWOX, SPARC, PDPK1, SERTAD2,
ROS1, PCSK1N, IMPACT, MEST, MPHOSPH9, ATP11C, SLC43A1, ZNF160, DDB2, EPHA4, COPS8, MAGEH1, OTUD3, PIM3, NSMAF, NEIL3, EHBP1, COL8A2, CDC27, NHEJ1, MGAT5B, TROAP, LHX9, TRPS1, ZNF711,
GFPT2, CHRAC1, TMEM18, ADM2, NFYA, RABL3, HOXC11, DOP1A, LYNX1, ETAA1, WDR17, IPO4, ALDH3A2, CERS4, NUP160, GPSM2, USP13, FAM217B, PRKAB2, ADCY8, MT2A, HSDL2, MYH10, APOM, KLK8,
REV3L, ZNF354C, SH3TC1, GABRA2, DNAH11, HSP90AA1, MILR1, CCDC57, GLB1L2, PRDX5, UBR3, FAM110B, ZNF835, THRB, METAP2, SLC45A1, DPYD, FAN1, ATAD5, PTGER2, SUGP2, DCP1B, DCBLD1, TSC22D3, GUCY1B1,
FANCC, IREB2, STEAP3, TRMT10A, TMEM116, SLC22A17, ECT2, RIC1, MRPS21, ANKRD18A, RASEF, MAOA, FAAH2, ASPDH, ZKSCAN8, HIBADH, TMEM139, MTSS2, MRPS25, VPS35L, SLC29A3, RBMXL1, CAPN7, MPV17L, ZCCHC14,
RBBP8, IGSF9B, CMTM4, BMAL1, RADX, BTBD3, TWIST2, CBX4, DFFB, KLHDC4, ARRDC3, SNRNP48, GPRC5C, CBR1, MAP3K9, ARSI, PMEPA1, DMRT2, ADGRE2, GOPC, SLFN11, LMTK1, HSF2BP, FANCM, ARHGEF26,
TTC38, SDK1, FAM227A, FAH, PLEKHA7, POFUT4, B3GALNT1, EMP1, MAP10, IFT46, IARS1, TMEM25, SLC37A2, DCN, NSD3, AIRIM, SGO2, RAB11FIP2, ANO1, ADGRG2, TFCP2L1, AP3M2, FKBP11, CDC14C, CFAP97,
CEP250, GTF3C4, SPC24, THADA, METRN, XPO1, TAF8, BICD1, BICC1, TENM3, RGS11, RCHY1, RNF157, CEP152, ABCD3, TXNIP, CAV2, ZNF280D, SMAD6, COL13A1, WDR36, ZNF878, SNED1, DUOX1, PEX3,
ENOX1, SLC25A18, NEK4, SCML1, GREB1L, TMEM63C, MGA, HOOK2, ABCE1, CTR9, WDR19, FASTKD1, RASSF9, P3H3, CAMKK1, ITGA4, EPGN, ZNF445, ICAM5, GAREM1, TSPAN2, CGB8, MSH5, HPCAL1, ENOSF1,
LOC100288966, PIF1, SLC22A15, AQR, WHRN, PNN, FUT8, LRRC58, PCBP3, SLC16A5, SELENBP1, TTC12, KNTC1, AHI1, TNFRSF8, MCF2, CHMP2B, DMBT1, KLF12, RBP4, WNT5A, KIF26A, MT1E, TET1, LHFPL2,
KIF18B, MAFB, CEP63, MKLN1, DCP2, OLFML2A, DHFR, C1QTNF1, ATP2B1, ECM2, EVL, MTBP, PITPNC1, HOXC6, ALG10B, MFSD2A, KCNJ6, PDE4DIP, ZMAT3, COASY, ITGA10, APOLD1, CBFB, ZNF507, NKTR,
ESPL1, UBE3A, SYT8, NUP188, KIF24, PCDH9, ALDH4A1, DGKE, TACC2, TP73, ZFAND1, HOMER1, MLEC, AMER1, MDN1, GMPR, ZHX1, UGDH, PID1, AXL, NAV2, IMPA2, DDX56
